Gene set: BRD-K44103530
Species: Homo sapiens
Database: Harmonizome dataset LINCS L1000 CMAP Chemical Perturbation Consensus Signatures
Set type: small molecule perturbation
Association: gene-small molecule associations by differential expression of gene following small molecule perturbation
Measurement: gene expression by L1000 assay

Increased expression (261):
MSRA, SLC13A3, PIGB, MPC2, ADGRA3, COL4A6, SFRP1, HAO2, USP29, FMO1, SLC5A2, PIK3R3, PTH1R, CNPY2, TMEM134, SERPINB10, SLC22A6, DEF8, SETDB1, CHAF1B, ARSB, LIPF, CTLA4, CUBN, MIA,
STOM, ATP4B, LALBA, CRYBB1, FAM90A1, FAM153A, UMOD, TRAPPC6A, LIAS, SLC25A5, SRP14, TP53TG1, HOXA11, ROPN1B, SOX10, SEC61B, PTPRO, FKBP2, CFLAR, USP2, ZER1, TMEM144, NCK2, VPREB3, TZMP1,
RER1, NDUFS3, ZNF215, GHITM, CSGALNACT1, TMEM258, DCTD, ZNF75D, DHRS9, FPR3, GTF2A2, CADPS2, CEP152, RGS20, MYO16, ALDH8A1, DGUOK, INHA, CPM, LAMTOR5, AMFR, HDDC2, AQP2, NKX2-5, UQCRC2,
NDUFAF1, KRT10, FOXG1, PTAFR, TAS2R1, CCT6B, CRYZ, RPP14, EFCAB11, COL4A5, SCAND2P, TRIP4, TJP1, WDR76, EMC7, DSCR4, PPCS, SNAP23, PI4K2A, KCNMB1, MYO5A, TIAM2, DYRK4, CEBPD, GPR132,
MYO5C, ACOT13, ALKBH1, ZBTB25, FANCI, SMO, PIK3CG, SLC12A1, STRN, PIGC, FCGRT, LGMN, RNF185, PSMD11, AQP7, ARPC3, KIR2DS4, PLD1, RNF14, BARX1, FKBP6, ORC1, LDAH, CNTLN, GAD2,
ZNF207, PDE4B, HOXD13, GPR37, KMO, MMADHC, SNX10, GIPR, NPHS2, CDH3, UQCRQ, CAPN3, GRP, TCF12, DCAF7, POLQ, DEPDC5, BRME1, EEF1AKMT3, B4GALNT1, MPHOSPH8, ETNK1, TGS1, PRND, LMO2,
CMAS, RTL8A, CHRDL1, LOXL3, DPP6, MOBP, RAD51C, SLC6A16, AK4, SLC2A4, HERC2, FRYL, WASHC5, NUDT11, KCNN2, SQOR, ATP5PF, SLC5A4, MC4R, SERF2, MTMR4, AP3S2, SLC7A11, HPGD, BNIP2,
CEP76, KCNE2, TDP2, CDKN1C, ACTL8, NT5DC3, TYRO3, ASCC1, DSTYK, R3HCC1L, A4GNT, CYP27B1, SHMT1, SLC22A11, IFNB1, DENND4C, NECAB2, HBE1, GGH, CDC6, SMC2, RAB3GAP1, OR1E1, RNFT1, MTNAP1,
RFPL3, CYP19A1, PLP1, WDHD1, FOXJ2, NDUFB4, CBLIF, ANXA3, KLRC3, PBLD, NEIL3, PRTN3, SEMA6A, TRIM33, DRD5, SLC5A12, PGLYRP1, CDC37L1, NDUFB6, TPRKB, ISG20, CRYL1, CADM3-AS1, RASAL1, CENPC,
PPP1R12B, RALB, ALOX12, CLPX, MMP8, GOLGA6A, ZNF184, KIR3DL1, NHERF4, SDF2L1, RPL13, VAV3, UEVLD, IFNA14, NPY1R, UBE2D2, DPP8, CHCHD2, MS4A3, CGRRF1, CRYAA, NPL, ZNF814, DGKG, TMEM14B,
MS4A2, MNS1, STIMATE, VAPB, BAHD1, RAC2, PDE8A, PRDM1, SLC22A8, ADCY10, PTGER3

Decreased expression (201):
TENM4, TRIM31, TLR5, TBX6, CD3D, COL5A1, ENDOD1, CFTR, RIMBP2, IL32, PKNOX2, PELP1, RALA, PRKCI, FOXI1, MSL2, PPFIBP2, GOLIM4, TMEM131L, PCDHGA3, SUSD4, ABHD2, ASXL1, LRRN3, NSG2,
PCGF2, ATP6V0A4, PTPN21, RGS4, ERAL1, SPTAN1, EDNRA, ABCA3, DACT1, MAB21L1, SFXN3, CERT1, APOA2, HBB, GRK5, VASH2, FAM193B, ACADL, ITGAV, ZEB1, MAP3K11, TM9SF4, DOK4, ZDHHC8BP, FAM110B,
VTN, XAB2, COL3A1, SIX2, SMURF1, KCTD12, ARPC4, COL4A1, PTPN6, GRAP2, RPH3A, COL6A1, MAPRE3, ARAP1, KLF13, COL1A2, GNA15, ZBTB18, ATP1A3, CFP, HAND1, PNPO, FGF17, CLU, ARSJ,
APC2, DDR2, FPGS, ANXA6, PRR14, ANOS1, SMARCD3, DDC, BGN, ARF3, SPI1, GSK3B, SOCS3, BRMS1, RARA, COLQ, CPS1, RCAN2, SOCS1, COL6A3, IRF7, VPS51, COX7A1, SIX1, XAF1,
HRC, HMHB1, FHOD1, TSC1, CCDC6, GPR35, ATP7A, SF3A2, COL5A3, PCSK7, AVPR1A, MEIS1, MID1IP1, H2BC14, CACNA1S, C4BPB, NR2C1, CYP3A4, NCLN, MTTP, ATP9A, PTPRA, LIMA1, TPST2, APOBEC1,
TMOD1, TRIAP1, ACKR3, APOC3, RAB1B, NUP93, PRKCA, MYF5, PRMT7, C4BPA, PTP4A2, LCK, NUAK1, OSBPL3, USP27X, HCRT, SERPINA10, HTRA1, MAN2C1, PNPLA6, MIER2, APOA1, CDS2, MAP1B, PRSS12,
SLC29A2, RBCK1, PIP4K2B, LAMP3, COL16A1, PANX1, ASGR2, SULF1, LILRP2, COL1A1, SERTAD3, PRMT2IP, FLT3LG, BMP2, ODAM, UCP2, NACC2, PRDM16, DNASE1, FGFR4, NREP, GPC3, WASL, CDH11, COL4A3,
AP2A2, ZNF862, EIF4G2, PRB3, DBH, DLGAP4, CUTA, VPS16, CCDC22, CLIP3, OR10H1, DDX49, TNNT3, PLA2G4C, GTF2E2, OXCT1, CDR2L, FOXA2, CLCA2, SMARCAL1, KIAA0040, WNT5A, F2, GBF1, PLEKHF1,
CNPY3
